Organism: Homo sapiens
Source: Enrichr library LINCS L1000 Chem Pert
Set type: genes differentially expressed after treatment with a drug or compound
Resource: https://clue.io/

Up-regulated or higher (97):
- DICER1 (dicer 1, ribonuclease III)
- CCHCR1 (coiled-coil alpha-helical rod protein 1)
- CASKIN2 (CASK interacting protein 2)
- ATP1A1 (ATPase Na+/K+ transporting subunit alpha 1)
- EMC7 (ER membrane protein complex subunit 7)
- PMP22 (peripheral myelin protein 22)
- FN1 (fibronectin 1)
- APEH (acylaminoacyl-peptide hydrolase)
- AQP1 (aquaporin 1 (Colton blood group))
- PHGDH (phosphoglycerate dehydrogenase)
- BCKDK (branched chain keto acid dehydrogenase kinase)
- NPBWR2 (neuropeptides B and W receptor 2)
- ELAVL1 (ELAV like RNA binding protein 1)
- PIP4K2C (phosphatidylinositol-5-phosphate 4-kinase type 2 gamma)
- HAB1
- DGCR11 (DiGeorge syndrome critical region gene 11)
- ERG (ETS transcription factor ERG)
- NALF2 (NALCN channel auxiliary factor 2)
- PTMA (prothymosin alpha)
- EDA (ectodysplasin A)
- ADH5 (alcohol dehydrogenase 5 (class III), chi polypeptide)
- HNF4G (hepatocyte nuclear factor 4 gamma)
- TRAPPC3 (trafficking protein particle complex subunit 3)
- ALDH3A1 (aldehyde dehydrogenase 3 family member A1)
- XK (X-linked Kx blood group antigen, Kell and VPS13A binding protein)
- CLN3 (CLN3 lysosomal/endosomal transmembrane protein, battenin)
- ATAD2 (ATPase family AAA domain containing 2)
- GINS3 (GINS complex subunit 3)
- AMDHD2 (amidohydrolase domain containing 2)
- SIRT3 (sirtuin 3)
- CDHR1 (cadherin related family member 1)
- NRF1 (nuclear respiratory factor 1)
- SYNGR3 (synaptogyrin 3)
- HEMK1 (HemK methyltransferase 1, mitochondrial release factors N(5)-glutamine)
- LAPTM4A (lysosomal protein transmembrane 4 alpha)
- CCDC81 (coiled-coil domain containing 81)
- TBXA2R (thromboxane A2 receptor)
- ST3GAL6 (ST3 beta-galactoside alpha-2,3-sialyltransferase 6)
- ATP6V1E1 (ATPase H+ transporting V1 subunit E1)
- TBC1D1 (TBC1 domain family member 1)
- FAM149B1 (family with sequence similarity 149 member B1)
- PHKB (phosphorylase kinase regulatory subunit beta)
- GPR22 (G protein-coupled receptor 22)
- SGF29 (SAGA complex associated factor 29)
- CARMIL1 (capping protein regulator and myosin 1 linker 1)
- B3GALT1 (beta-1,3-galactosyltransferase 1)
- EPS8 (EGFR pathway substrate 8, signaling adaptor)
- UTP25 (UTP25 small subunit processome component)
- EPHA7 (EPH receptor A7)
- ARL8B (ARF like GTPase 8B)
- PNLIPRP2 (pancreatic lipase related protein 2 (gene/pseudogene))
- NR2F6 (nuclear receptor subfamily 2 group F member 6)
- CACFD1 (calcium channel flower domain containing 1)
- C11ORF48
- CD7 (CD7 molecule)
- OGT (O-linked N-acetylglucosamine (GlcNAc) transferase)
- NOS3 (nitric oxide synthase 3)
- ALDOB (aldolase, fructose-bisphosphate B)
- ESR1 (estrogen receptor 1)
- SMC1A (structural maintenance of chromosomes 1A)
- ASPA (aspartoacylase)
- DDX18 (DEAD-box helicase 18)
- ITGB3 (integrin subunit beta 3)
- ARMC1 (armadillo repeat containing 1)
- BCR (BCR activator of RhoGEF and GTPase)
- AAGAB (alpha and gamma adaptin binding protein)
- LAP3 (leucine aminopeptidase 3)
- APOOL (apolipoprotein O like)
- NOTCH1 (notch receptor 1)
- CCR9 (C-C motif chemokine receptor 9)
- DERA (deoxyribose-phosphate aldolase)
- APOE (apolipoprotein E)
- APBB2 (amyloid beta precursor protein binding family B member 2)
- VAV3 (vav guanine nucleotide exchange factor 3)
- C5 (complement C5)
- BMP3 (bone morphogenetic protein 3)
- ERLIN1 (ER lipid raft associated 1)
- ANKLE2 (ankyrin repeat and LEM domain containing 2)
- FOXC2 (forkhead box C2)
- APC2 (APC regulator of Wnt signaling pathway 2)
- SZRD1 (SUZ RNA binding domain containing 1)
- NR0B1 (nuclear receptor subfamily 0 group B member 1)
- BGN (biglycan)
- EID1 (EP300 interacting inhibitor of differentiation 1)
- TNK2 (tyrosine kinase non receptor 2)
- PHC1 (polyhomeotic homolog 1)
- HSP90B1 (heat shock protein 90 beta family member 1)
- DNAI2 (dynein axonemal intermediate chain 2)
- ARHGAP35 (Rho GTPase activating protein 35)
- HOMER2 (homer scaffold protein 2)
- PMPCA (peptidase, mitochondrial processing subunit alpha)
- BCL10 (BCL10 immune signaling adaptor)
- PTK2B (protein tyrosine kinase 2 beta)
- ACTG1 (actin gamma 1)
- ADSL (adenylosuccinate lyase)
- RARB (retinoic acid receptor beta)
- ALDH3A2 (aldehyde dehydrogenase 3 family member A2)

Down-regulated or lower (27):
- AHR (aryl hydrocarbon receptor)
- ALPL (alkaline phosphatase, biomineralization associated)
- ATRAID (all-trans retinoic acid induced differentiation factor)
- DDR2 (discoidin domain receptor tyrosine kinase 2)
- EGFR (epidermal growth factor receptor)
- FUT9 (fucosyltransferase 9)
- KPNA6 (karyopherin subunit alpha 6)
- MAPKAPK2 (MAPK activated protein kinase 2)
- NPAS2 (neuronal PAS domain protein 2)
- OGT (O-linked N-acetylglucosamine (GlcNAc) transferase)
- OXCT1 (3-oxoacid CoA-transferase 1)
- PPP6R1 (protein phosphatase 6 regulatory subunit 1)
- PRKG1 (protein kinase cGMP-dependent 1)
- PSME2 (proteasome activator subunit 2)
- PTPRA (protein tyrosine phosphatase receptor type A)
- SKIC2 (SKI2 subunit of superkiller complex)
- STAT5B (signal transducer and activator of transcription 5B)
- ZNF783 (zinc finger protein 783)
- ZNF787 (zinc finger protein 787)
- ZNF79 (zinc finger protein 79)
- ZNF821 (zinc finger protein 821)
- ZNF83 (zinc finger protein 83)
- ZNHIT2 (zinc finger HIT-type containing 2)
- ZNHIT3 (zinc finger HIT-type containing 3)
- ZNHIT6 (zinc finger HIT-type containing 6)
- ZSCAN5A (zinc finger and SCAN domain containing 5A)
- ZXDC (ZXD family zinc finger C)

Gene list: CPC014 PC3 6H-t5323840-10.0
